Organism: Homo sapiens
Source: Harmonizome dataset CMAP Signatures of Differentially Expressed Genes for Small Molecules
Set type: small molecule perturbation
Association: gene-small molecule associations by differential expression of gene following small molecule perturbation
Measurement: gene expression by microarray

Increased expression (98):
AAK1, ABO, ADAM11, ADGRL3, AGFG2, ALOXE3, ARHGAP4, ARR3, ASCL1, BEST1, C11orf16, CA1, CACNG1, CAMK1G, CAMK2B, CCR7, CD244, CDKL1, CEACAM7, CYP2A6, CYP2U1, DCHS1, DCHS2, DIO3, DLGAP1,
DNAJB5, DOP1A, DUSP7, EDNRA, EFCAB6, EPHA3, EPHB1, FLJ11292, FOXP3, H3C11, HOXB3, HTR3B, IDS, IFNA6, ITIH4, KIF25-AS1, LARGE1, LECT2, LOC145678, LY9, MAF, MAN2A2, MAPRE3, MFAP3L, MON2,
MYCNOS, N4BP2L1, NEFM, NEUROD1, NPAS1, NPPB, NPR1, NRXN2, ORM1, OTOF, PDGFRB, PIPOX, POU1F1, PRB1, PRDM12, PRDM14, PRDM2, RAG2, RASAL2, RDH8, RGS14, RGS5, SERHL2, SHANK2, SLC18A1,
SNCG, SNED1, SPO11, SRGAP3, ST14, SUSD5, SYT5, TEX13A, TJP3, TLX2, TNFSF10, TRIM31, TRPM6, TTC38, TTYH1, UGT2B4, VAMP1, VCX2, VPS53, ZBTB33, ZCCHC14, ZNF674, ZNF814

Decreased expression (99):
SOD3, UAP1L1, CISH, NOD1, LGR4, CATSPERZ, MYO1E, PLAC8, RBL1, BICRA, HERC5, GSTCD, TRAPPC13, CSRNP3, MAST3, DYNC1I1, OSR2, PPP4R3B, PLA2G7, GID4, ARHGAP10, CFAP45, NR1H3, REPS2, ARHGAP24,
CRYBB2P1, POM121, CRISPLD2, PALMD, PLEKHO2, EGF, ABCA3, PIM1, CNIH3, PDE8B, ZNF529, TXLNG, CUZD1, ZNF33B, H2AC14, MFHAS1, CNTLN, LOC100286895, PIM2, TMEM242, PPP1R9A, S100A3, DENND4A, ZNF606, BCAS3,
PLEKHO1, GJC1, CWC25, TAGLN3, PLXNA3, DIPK1A, CYP7B1, BATF3, TRMT9B, NMB, ERF, ADPRM, PRSS8, THBS3, GNB1L, XPNPEP3, LRRC37A4P, ZNF34, GLDC, TMEM183A, PLPPR4, SHROOM2, PPP1R3C, CWF19L1, POLR1F,
PLCD1, PLA2G4A, GMEB1, BGLAP, ANKFY1, QTRT1, ENTPD7, ZNF767P, EFNA3, LIG4, CLDN11, TAF13, KLF2, PLA2G15, ABHD18, ATAD5, TRIM25, IL11RA, SNX10, CTC1, LLPH, KIF13B, TBC1D22B, USP5

Set: cyclopenthiazide-4229
